Set: JAK1 knockdown 96h PC3
Species: Homo sapiens
Database: Enrichr library L1000 Kinase and GPCR Perturbations
Set type: genes differentially expressed after knockdown, knockout, mutation or overexpression of the named gene
Resource: https://clue.io/

Up-regulated or higher (300):
RPL14 PRX H4C13 ATG101 LOC390940 CCZ1 SLC22A13 FSCN2 OLFML1 GCNT4 PDE4C OR7A17 AGGF1 ZNF329 HOXA4 GCKR CFAP45 IGKV1-5 GABRR2 KIAA1614 TCF4 HOXA2 SEC14L5 RHOH PBXIP1
TBCCD1 DNAH9 PTGS2 MAP1LC3B ESR2 C11orf71 NEUROG3 GPKOW SLC35D2 ELOC XKR8 SYN2 TF H2AC14 ZBTB7A H2AC18 DICER1 OR3A1 KRTAP1-1 MTCL2 CABP5 LAD1 ZNF23 TOX4 DDR1-DT
SCAF4 CADM3 CRYBB2P1 EMX1 HPS1 PRPS2 ZNF721 HMCES OR10H3 STX12 H2AC16 FTH1P5 IRF2BP1 ZNF460 KRAS ZNF254 ZNF154 TRPV5 MZT2B ZC3H12A SMR3A WNT8B MT3 CD34 GAPDH
H2BC6 DUSP12 OTUB1 CACNA1E ZNF362 RPAP1 CCDC30 VPS53 RTEL1 GID8 AQP1 H2BC14 HOXA5 MAPKAPK5-AS1 WSB1 CDH5 COX7A2 NMRK1 FBXO4 TRMO FEZ2 ANKMY1 KRT38 DAPK2 CLN8
ADGRG3 H2AC4 SLC44A1 WBP4 PRKY SSTR3 INTS3 TAPT1 HCRTR2 TBX4 GFOD1 KRTAP2-4 ABL1 KPLCE P2RX2 STEEP1 GLB1L GRTP1 AIF1 C9ORF38 CCDC170 KLHL28 KLHL25 CBLB SLC35G2
GAB1 GABRQ DOCK5 ZBTB10 RAN TP63 TJP3 CYP2C19 JAK3 ZNF611 DNAL4 TUBG2 NYX RPL27 HOXD11 NSDHL DNAAF11 FICD DYM BRD2 FAM182B TNFRSF4 GRM6 TMEM184B WDR13
MED14 MMP24 C5AR2 SYCE1L PEX26 PRKCG KATNIP CR2 RPL13 CAAP1 PTPRB ZNF335 LCOR ZNF14 CRX PLCH2 COL14A1 NUDT7 TMEM165 SCN3B DIAPH2-AS1 ELF1 MAP2K5 HAUS3 ACSS3
DCAF13 SBF1 RPA4 DRC3 UBE2K MDM2 CCT8L2 EPX ATRX CD248 FBXL18 OPRD1 PHAF1 ECH1 BTNL3 ZNF355P ERMAP ZSWIM1 SATB1 SBNO1 RNF122 ABCD2 ORC6 TAAR2 C1orf216
LUZP4 PHIP RAVER2 FCF1 IL6 GMEB2 CEP164 GFAP NOS1 C1QTNF1 FBXO11 HECW1 KRT32 POU2AF1 FN3K VIPR2 BBS9 ZNF580 GEMIN8 CSH1 TRGV5 GABRB2 LOC202181 CNR1 ALAS1
GJA9 FKBP2 LAMTOR5 AIPL1 CFAP68 MEAK7 GTF2A1 RALA RWDD3 PLXNA2 HEPH WARS2 SEC24D SLC13A2 BLTP3B LSP1 UBQLN4 CCDC85C SNRNP35 MYO15B SLC2A4 ZFR2 IL1RAPL1 MTSS2 P2RY4
AGL VHL NMT1 NPY2R HP KIAA1654 KLHL2 ZNF137P TUBA1B TP53I11 IL1R1 ATPAF2 SNX29P2 GP6 SCNM1 CRYBB1 GPR15 SEMA7A EFCC1 AP4E1 BNIP2 IFNA17 MFSD11 TMEM177 PRRC2C
MLNR SLC24A2 WRNIP1 MOGAT2 HDLBP PSG1 EPCIP VEGFB TNR MAP2K7 KLRB1 ZNF143 ELL DNAJA4 EFHD1 RPL37A STAB1 SPSB3 ADGRB3 COX7A1 LATS1 MRE11 SMIM14 CDK5RAP3 SLC14A2

Down-regulated or lower (300):
DDO, CEP55, BMP3, SLC5A6, SIRT6, DERL1, DNM1, F12, CYP20A1, TRPM8, MIIP, ARHGEF10L, PPP2R5A, PGK2, ADNP, CENPQ, TMEM115, CDH20, NADK, BUB1, TIA1, NOL8, PMPCB, RERE, UBC,
CDC25C, SORBS1, ELAVL1, TMEM43, PART1, SRCAP, LOC440434, USP5, PGM5, AKAP5, ATP6V0A1, MNMIP1, EXOC5, AQP2, EXO1, OAZ3, FGF12, S100A5, CYP2C9, SLC6A16, FMO1, NUP205, COG5, ZNF197, SLC5A7,
MIOS, ATP5F1B, LBR, PCDHB8, TMEM161A, CWF19L1, TIMM9, DHX57, METAP2, KIF2C, DFFB, TNFRSF11A, HMG20B, ZBTB32, IFNB1, CENPI, GPR176, DEPDC1, MED16, CCNT2, ZNF282, GABRA3, LIMK1, C16orf95, CEP170B,
HYDIN, YTHDC2, ORC5, PGRMC1, COQ9, FZR1, PAGR1, CORT, KIF2A, NOSIP, BRCA1, SDAD1, RIF1, DCAKD, PLCH1, KIFBP, TRPC6, GDAP1L1, POLDIP3, TBCE, SETD2, RPA1, CYP3A43, RPL37, GTF3C2,
CPLANE1, PDPR, APBB3, AHCYL1, PARD6B, NAA80, TMLHE, BIRC2, SLC5A4, PPM1G, ALDH5A1, THAP11, RHOT1, MYL3, HADHA, HDGFL3, PUM2, STX4, CACTIN, BET1, AGO1, HOXD9, AGTR2, POLR1E, CNPPD1,
EPB41L2, CMTM6, PEX11B, DUSP3, ASPN, PSMC2, STAT2, COL4A3, ALDOA, MAPK3, RABIF, HJURP, STAG1, CHAF1B, SLC9D1, KCMF1, RPS4Y1, TFR2, WDR3, CATSPERB, CLPTM1, SGCD, MPDZ, MAP3K12, HLA-B,
FCAR, UBE2G2, RAD54L2, SNTB2, RFPL1S, DKKL1, XPNPEP1, SACK1E, CFAP74, PRPF31, CLPB, ARHGEF4, TMCO1, SAMHD1, PBRM1, AP1G1, TSN, GABARAP, POLR3D, RNF32, KCNAB2, FIRRM, SLC35C1, SNTB1, RRN3P1,
SLC29A1, ACSL1, JPT2, YAF2, DOK4, TROAP, DMC1, ADAMTS7, RRAGA, SUV39H2, TRPC1, UBR7, TOP2A, RAD51D, RPL39, JPH2, RO60, MYL9, ILF3, CEP72, MTRR, MFAP3, S1PR2, ZSCAN12, TXNRD3,
ELP3, PHTF2, OR7E19P, SYCP2, PDLIM5, DEFA6, HNRNPA2B1, NCAPH, INPP1, MS4A6A, GUF1, WDR77, MIR600HG, NEUROG2, FNDC8, NEUROD4, AP1B1, IHH, VAMP3, SRPK1, SEC14L3, SIL1, MAPK9, CLIC4, KAT8,
TADA3, FGF7, RPL24, PHEX, YOD1, TACSTD2, POLR2C, NEMP1, XYLT2, FOXM1, ATAD2, TPMT, LDHAL6B, RASSF4, GEMIN4, ISOC2, KIF22, RRP9, CAD, TNP1, CEACAM3, TMOD3, OTUD7B, TAS2R4, HNF1B,
ADCY10, RPS27, PLSCR1, TSSK1B, NOX4, RND2, PSMC3, THNSL1, QKI, MECR, ODF1, KIF26B, CMTR1, IZUMO4, POLR1F, FAT1, LSM3, DDB2, TRPC7, NAGK, UCN, CHMP4A, IRF3, EYA4, PRIM2,
TEX264, FAM224A, USP34, AGK, GSAP, FOXN3-AS2, CLPP, MTNR1A, PCTP, SLC36A1, TIMP1, UBE4B, NCKAP1, USP24, RUFY1, SLC12A8, LZTS1, ADORA1, FHL3, RAB3D, SNX10, MRM2, TLK1, LRRC41, MAPKAPK2
